Organism: Homo sapiens
Source: Enrichr library Old CMAP
Set type: genes differentially expressed after treatment with a drug or compound
Resource: http://www.broadinstitute.org/cmap/

Up-regulated or higher (100):
ADAM8, AHSP, AKT3, ANKLE2, AQP3, ARHGEF15, ATP1A2, BDKRB2, CA5B, CACNB1, CACNG1, CALD1, CASP10, CCNP, CD207, CD48, CDK19, CEP112, CFDP1, CGA, CHI3L1, CLN8, CLSTN3, CMAHP, COL5A2,
CRH, CYBB, DKFZP434C153, DMPK, DNAI2, DST, ERC2-IT1, ERG, FAM168A, FEZ1, GAS1, GJD2, HIF3A, HNF4A, HRH1, IFIT1, IL2RB, INTS3, IRF4, IRS2, ITIH5, KCNMA1, KCNS1, KLF6, LBP,
LRRTM2, MAPK8IP1, MCAM, MCTP1, MED16, MIER2, MPL, MTHFR, MXD4, MXRA5, MYH8, NDUFA2, NIPAL3, NR4A2, NT5M, NTRK2, OGA, PAMR1, PAX8, PCDHGA1, PCDHGA10, PCK1, PDE10A, PDHA2, PPP5C,
PRKCA, PRKG2, RBM26, RGSL1, RPS6KA2, RSPH14, SBNO1, SERHL2, SGCD, SKP2, SLC24A1, SLC7A11, SNED1, SP100, SPEG, SPON1, ST6GAL1, STUM, TAF6L, TEK, THSD4, TJAP1, WNT1, WNT16, ZNF528

Down-regulated or lower (100):
- ZBTB44 (zinc finger and BTB domain containing 44)
- RHOBTB2 (Rho related BTB domain containing 2)
- UCN (urocortin)
- SKI (SKI proto-oncogene)
- TLR2 (toll like receptor 2)
- LY6G6C (lymphocyte antigen 6 family member G6C)
- PLCD1 (phospholipase C delta 1)
- SEMA3G (semaphorin 3G)
- USB1 (U6 snRNA biogenesis phosphodiesterase 1)
- CLBA1 (clathrin binding box of aftiphilin containing 1)
- THOC1 (THO complex subunit 1)
- CDC42EP1 (CDC42 effector protein 1)
- SLC35C1 (solute carrier family 35 member C1)
- BMP4 (bone morphogenetic protein 4)
- SPINK5 (serine peptidase inhibitor Kazal type 5)
- TAS2R4 (taste 2 receptor member 4)
- BCL9 (BCL9 transcription coactivator)
- KDM8 (lysine demethylase 8 (putative))
- HROB (homologous recombination factor with OB-fold)
- CDK18 (cyclin dependent kinase 18)
- CCDC71 (coiled-coil domain containing 71)
- SLIT2 (slit guidance ligand 2)
- CALML5 (calmodulin like 5)
- FADS2 (fatty acid desaturase 2)
- CLIP4 (CAP-Gly domain containing linker protein family member 4)
- EPX (eosinophil peroxidase)
- ANXA2P3 (annexin A2 pseudogene 3)
- VN1R1 (vomeronasal 1 receptor 1)
- KIAA0319L (KIAA0319 like)
- RAD54L2 (RAD54 like 2)
- PLD3 (phospholipase D family member 3)
- CRY2 (cryptochrome circadian regulator 2)
- BRAF (B-Raf proto-oncogene, serine/threonine kinase)
- LIMS2 (LIM zinc finger domain containing 2)
- RHBG (Rh family B glycoprotein)
- RFPL1S (RFPL1 antisense RNA 1)
- KIF13A (kinesin family member 13A)
- FLJ22184
- CES3 (carboxylesterase 3)
- PTPRM (protein tyrosine phosphatase receptor type M)
- P2RY2 (purinergic receptor P2Y2)
- C22orf46P (chromosome 22 open reading frame 46, pseudogene)
- MEFV (MEFV innate immunity regulator, pyrin)
- CORO7 (coronin 7)
- ALPK1 (alpha kinase 1)
- RNF122 (ring finger protein 122)
- HEY2 (hes related family bHLH transcription factor with YRPW motif 2)
- PHLPP1 (PH domain and leucine rich repeat protein phosphatase 1)
- CIC (capicua transcriptional repressor)
- TTLL1 (TTL family tubulin polyglutamylase complex subunit L1)
- GFI1 (growth factor independent 1 transcriptional repressor)
- HSPB6 (heat shock protein family B (small) member 6)
- CRLF1 (cytokine receptor like factor 1)
- DNAJA4 (DnaJ heat shock protein family (Hsp40) member A4)
- POMT2 (protein O-mannosyltransferase 2)
- ABLIM3 (actin binding LIM protein family member 3)
- ZNF37BP (zinc finger protein 37B, pseudogene)
- SNTA1 (syntrophin alpha 1)
- TRPM2 (transient receptor potential cation channel subfamily M member 2)
- LOC100289563
- TMEM121 (transmembrane protein 121)
- LHX1 (LIM homeobox 1)
- MOB3B (MOB kinase activator 3B)
- SLC9A5 (solute carrier family 9 member A5)
- OR1D2 (olfactory receptor family 1 subfamily D member 2)
- B3GNT3 (UDP-GlcNAc:betaGal beta-1,3-N-acetylglucosaminyltransferase 3)
- FSD1 (fibronectin type III and SPRY domain containing 1)
- SULT1B1 (sulfotransferase family 1B member 1)
- MST1R (macrophage stimulating 1 receptor)
- SAP30L-AS1 (SAP30L and GALNT10 antisense RNA 1)
- SUN2 (Sad1 and UNC84 domain containing 2)
- CLEC4E (C-type lectin domain family 4 member E)
- AP1S1 (adaptor related protein complex 1 subunit sigma 1)
- ZNHIT2 (zinc finger HIT-type containing 2)
- NPY1R (neuropeptide Y receptor Y1)
- APLP1 (amyloid beta precursor like protein 1)
- PDPR (pyruvate dehydrogenase phosphatase regulatory subunit)
- TRMT44 (tRNA methyltransferase 44 homolog)
- B3GNT2 (UDP-GlcNAc:betaGal beta-1,3-N-acetylglucosaminyltransferase 2)
- PLEKHO2 (pleckstrin homology domain containing O2)
- GSTT4 (glutathione S-transferase theta 4)
- NKAIN1 (sodium/potassium transporting ATPase interacting 1)
- MADCAM1 (mucosal vascular addressin cell adhesion molecule 1)
- FOXI1 (forkhead box I1)
- AMPD3 (adenosine monophosphate deaminase 3)
- LRRC8E (leucine rich repeat containing 8 VRAC subunit E)
- PPARG (peroxisome proliferator activated receptor gamma)
- SLC66A1 (solute carrier family 66 member 1)
- PIM2 (Pim-2 proto-oncogene, serine/threonine kinase)
- MRNIP (MRN complex interacting protein)
- NUPR1 (nuclear protein 1, transcriptional regulator)
- LOXL3 (lysyl oxidase like 3)
- GABRB2 (gamma-aminobutyric acid type A receptor subunit beta2)
- SNCAIP (synuclein alpha interacting protein)
- RIN1 (Ras and Rab interactor 1)
- METTL25B (methyltransferase like 25B)
- KLHL25 (kelch like family member 25)
- GSPT2 (G1 to S phase transition 2)
- AHNAK2 (AHNAK nucleoprotein 2)
- PYGB (glycogen phosphorylase B)

Gene set: co-dergocrine mesilate-4152
